lidocaine-1917
Homo sapiens, Harmonizome dataset CMAP Signatures of Differentially Expressed Genes for Small Molecules

Set type: small molecule perturbation
Association: gene-small molecule associations by differential expression of gene following small molecule perturbation
Measurement: gene expression by microarray

Increased expression (99):
ATM, KLF6, PMM1, AKAP13, PRORP, GIT2, CSNK1G2, AEN, PIEZO1, GMDS, DUS2, PAXIP1, KPTN, MYO9A, PREP, SRC, MXD4, SCCPDH, NDST1, THAP3, FZR1, CDC42EP2, TAF12, COL6A1, PYGB,
MBD3, DRC4, IFIT2, CNNM4, CPE, PTGES, TRIM2, QTRT1, HTR6, PPDPF, SERPINH1, ESRRA, GRK6, KIAA1549L, ERMP1, PISD, AHCYL1, ADISSP, SGTA, SCYL3, ACOT11, LLGL1, F11R, DCAF7, EPRS1,
IRF2BP1, CTNNBIP1, POLD4, PSMD5, EID1, WRAP53, PLCE1, CNPY3, CHST3, NUDT2, ASCC2, PDZD2, MINK1, GTF2H4, POLR2F, MAP6D1, SBNO1, LAMP1, ACTN1, MYL10, HEMK1, PALM, RNF121, AAGAB, IGFBP5,
DNASE2, PQBP1, METRN, WDR46, HDAC5, USF2, KLHL3, SUGP1, KNTC1, PRKAB1, DUSP6, LSM12, CDH2, USB1, IGFLR1, ENGASE, EXOSC2, IGKV1D-13, KRI1, FBXO31, HIRIP3, ZFR, PPM1G, MED1

Decreased expression (97):
ABCD3, ABHD3, ACTG2, AIRIM, AP1G2, APPL1, ARMC6, ASAP1-IT1, AZI2, BCAS3, BHLHE41, BRPF1, C8ORF60, CASZ1, CCDC28A, CCDC68, CCDC9, CCNP, CETN3, CHEK2, CHUK, CISH, CNR2, CPOX, CTSD,
DCLRE1B, DDIT4, DMTF1, DMTN, DNAAF2, DNAJA4, DNAJB14, DOCK1, DUSP12, EHD3, FAM193B, FAM50B, FEM1C, GALR3, GEM, GLB1L2, GPR27, HACD2, HOXC6, HSF2BP, IER3IP1, IL15RA, KCTD15, KDM5C, KIAA0894,
LGMN, LLGL2, LRCH3, LRRC15, MANSC1, MMACHC, MRPL19, MTHFD2L, MYL12B, NEK4, NHEJ1, OAT, OGFRL1, OSTF1, OXR1, PAQR3, PCNX4, PDCD10, PLEKHO2, PPT1, PTER, PUS7L, RAP1GAP2, REXO4, RHBDF1,
RIOX2, RLIG1, RPL23AP32, RWDD3, SH2B3, SH3YL1, SLC29A3, SLC35E3, SOAT1, SOX12, TEFM, TIPRL, TMEM53, TPST2, TRIM32, TSPAN32, TSR2, TXNL4B, UBE2NL, WDR11, ZBTB11, ZNF302
